# CPC008 PC3 24H-ncgc00186073-01-10.0

Organism: Homo sapiens
Source: Enrichr library LINCS L1000 Chem Pert
Set type: genes differentially expressed after treatment with a drug or compound
Resource: https://clue.io/

Up-regulated or higher (28):
- CDC25B (cell division cycle 25B)
- B9D2 (B9 domain containing 2)
- ASCL3 (achaete-scute family bHLH transcription factor 3)
- DIPK2B (divergent protein kinase domain 2B)
- EDA2R (ectodysplasin A2 receptor)
- APOE (apolipoprotein E)
- SOX11 (SRY-box transcription factor 11)
- INTS3 (integrator complex subunit 3)
- SMC1A (structural maintenance of chromosomes 1A)
- TANC2 (tetratricopeptide repeat, ankyrin repeat and coiled-coil containing 2)
- NOSIP (nitric oxide synthase interacting protein)
- PTK2B (protein tyrosine kinase 2 beta)
- CDKN2D (cyclin dependent kinase inhibitor 2D)
- CCL18 (C-C motif chemokine ligand 18)
- CD55 (CD55 molecule (Cromer blood group))
- AP1M2 (adaptor related protein complex 1 subunit mu 2)
- ASRGL1 (asparaginase and isoaspartyl peptidase 1)
- CAPN10 (calpain 10)
- ALOX5AP (arachidonate 5-lipoxygenase activating protein)
- TALDO1 (transaldolase 1)
- CROCC (ciliary rootlet coiled-coil, rootletin)
- CDC14A (cell division cycle 14A)
- ACTG1 (actin gamma 1)
- LINC00574 (long independently transcribed non-coding RNA 574)
- SNCA (synuclein alpha)
- ASB4 (ankyrin repeat and SOCS box containing 4)
- ARRB2 (arrestin beta 2)
- ADH5 (alcohol dehydrogenase 5 (class III), chi polypeptide)

Down-regulated or lower (14):
- ABCC6 (ATP binding cassette subfamily C member 6)
- ABCC8 (ATP binding cassette subfamily C member 8)
- ANKRD2 (ankyrin repeat domain 2)
- BCL6 (BCL6 transcription repressor)
- CDK10 (cyclin dependent kinase 10)
- CEP57 (centrosomal protein 57)
- DAXX (death domain associated protein)
- DR1 (down-regulator of transcription 1)
- GPAA1 (glycosylphosphatidylinositol anchor attachment 1)
- GPRASP3 (G protein-coupled receptor associated sorting protein family member 3)
- NR4A2 (nuclear receptor subfamily 4 group A member 2)
- OXCT1 (3-oxoacid CoA-transferase 1)
- STAT5B (signal transducer and activator of transcription 5B)
- ZNF783 (zinc finger protein 783)
